# Remacemide

Organism: Homo sapiens
Source: Enrichr library LINCS L1000 Chem Pert Consensus Sigs
Set type: genes differentially expressed after treatment with a drug or compound
Resource: https://maayanlab.cloud/sigcom-lincs/#/Download

Up-regulated or higher (249):
CNN3, TMEM100, HDAC7, CNPY3, KLK3, NRIP1, ANGEL2, CMTM6, NEK2, PRAME, CRABP2, CAV2, KCNN2, ITGA6, SH2B3, NUSAP1, NCK1, ATP6V1F, SNAP23, EFR3A, ABL1, DDX3X, FGFR2, POLR1D, TEX2,
UBE2L6, POU4F1, PLA2G7, CCNB2, TBXA2R, TPST2, NPRL2, STAG3, FILIP1L, RAB25, STAT6, RDH11, HOPX, ALDH1A2, ASPM, SPINK1, SLC1A1, SMC1A, TOP2A, DNMT1, STEAP1, MBOAT7, FAM3C, NIF3L1, SFRP1,
IPO13, PPP2R5A, UNC50, CYP1B1, IARS2, GRB14, SERPINB9, PTK7, PIEZO1, FGA, MICU2, MAGEA12, CD55, WNT5A, ZMYM4, IGSF3, GYPC, EIF2AK1, NRGN, UBL3, GABBR1, POLR1C, RNF6, SLC38A4, KLK11,
TM4SF4, LUM, SSBP3, STMN2, DPH5, COL15A1, TFPI, LEF1, HMG20B, MRTFB, IGFBP2, KDM5C, WDTC1, NKRF, GOLM1, MEA1, MAGEA3, UFC1, RAPGEF4, PRKD3, PIK3CA, CD46, NOL6, BEX1, TIMP1,
DIO1, ARHGAP29, TWF1, HOXC6, CAV1, PLK1, IPO5, HYAL1, FBXO28, HLA-DOB, QPCT, IER5, SP3, PLK2, TGM2, BUB1B, TBC1D4, WASF1, SHROOM2, SPRY1, IMPDH2, VDAC3, CD83, CALM3, IGF2BP3,
SSX1, MPP1, SACM1L, RHCG, TRAPPC3, ST6GALNAC5, EIF1AX, LDB2, ECM1, MREG, PTGER3, TNFRSF11B, FXYD5, RASGRP1, HPGD, SFTPB, WBP11, CLEC11A, CAPN2, BCHE, ZNF318, NFATC3, TYRO3, ITIH3, CHD9,
AHR, CD40, GTF2A2, CD34, CD52, MAZ, MAGEA6, CYP2C18, RAI14, OPN3, RAD23B, TASOR, RAP2B, RND3, IRS2, VPS28, HOXA10, SH3BGRL, HAL, MMD, HMGN4, STC2, SLC6A14, KLK2, GULP1,
PDGFC, SERP1, MMP7, FGB, MYBL1, PTPN13, ITGB3BP, MSLN, SOCS2, CKAP2, EZH2, WASHC4, VSNL1, BLVRA, SPRED2, NDUFA5, EDNRB, THOC7, CPS1, MFSD12, PHLDA1, GHR, DCTD, RTN2, CDK14,
CST6, SGK1, COLEC12, STAP1, EMP1, FXYD2, CCDC86, FGG, NTS, IRS1, SLC17A9, PANK3, CENPU, RBMX, NCKAP1, UBE2E3, DPYD, PRKAR1A, PCID2, TSPAN7, BANK1, MAP4K3, CENPF, SPG11, SLCO1B3,
GSTP1, MDFIC, ANXA4, SLC3A1, NT5E, SMAGP, FIS1, MAGEB2, TARBP1, EMP3, KDM6A, CCL17, RACGAP1, SPON2, PRSS8, IGFBP1, PRKCB, ANKRD10, SLCO4A1, AADAC, AHNAK, GNG12, OLFM1, UBE2E1

Down-regulated or lower (245):
GYG1, BHLHE41, PLEKHB1, GMDS, NREP, CYBB, EPYC, ZNF91, MLC1, FABP5, SELE, MAP4K4, KLHL21, FBN1, MCAM, LTF, RAB11FIP1, HSPA6, ADIRF, MICAL2, GPER1, GPR183, USP9Y, S100P, ARPC1B,
IFI6, TNFAIP8, TMEM47, KCNJ15, JAM3, NRCAM, SCD, ALCAM, MAB21L2, HMOX1, CEACAM1, MGAM, SLPI, SORL1, LIMK2, SCRIB, TAF9B, ZFPM2, PDGFA, GTPBP8, SOD1, DDX3Y, AQP1, MUC2, TNIK,
PTHLH, MBP, CRELD2, TNFSF13, GPX3, CARMIL1, SCNN1A, ABLIM1, VWA5A, SOBP, NPIPB3, USP11, CDKN2A, SPIN1, PUF60, SLC52A2, ACTG2, KDM5D, TRAF3IP2, NR2F1, ALOX5AP, GALNT6, PFKP, SLC27A3, LRRC37A3,
RCAN1, DIXDC1, CDH6, TACC1, IL16, ADAM28, KRT14, ATP2A3, CLU, TAGLN, HAUS2, CORO1A, GPM6A, IFIT1, STAB1, HMGN5, MARCKS, SUSD6, LHFPL6, GOLGA8A, EIF1AY, SSR3, CD163, ZNF665, AOC1,
MT1X, TNFRSF25, FCGBP, SPOCK1, TTC39A, RPS4Y1, ID4, HIP1, BBX, SCG5, KRT5, SPHK1, SLC26A2, BIN1, ZNF264, DYRK3, BASP1, INSR, CST7, COL9A3, GCH1, FKBP14, ZNF721, LOX, QDPR,
COXFA4L2, SLC38A1, TRIM36, NEBL, OASL, CRK, FBLN5, MAGT1, FCER1G, PSMD2, FABP4, RABGAP1L, UCP2, LGALS3, NFIB, SCGB2A1, RBP1, INHBA, SLC7A11, RELB, C1QTNF3, ISG20, CRYAB, PLA2G2A, MAP7,
CXADR, DIP2A, MAB21L1, CDKN1A, IFI27, SLC12A2, S100A2, GRN, MT1G, UCHL1, TGFB3, SELENOP, OLR1, SLC22A4, PTPRN2, COL10A1, CRIP2, PLN, ENPP1, HSPB8, STT3A, PDZD2, GATC, CEBPD, PCYOX1,
RSAD2, SFRP4, FKBP5, SERPINA1, LTBP3, KLF9, TNFAIP6, PADI2, SLC17A5, HBB, CLN8, SLC39A8, SLC27A2, TNFSF10, CX3CR1, RRAGD, ACKR3, PRKX, SRPX, SPON1, MYH11, IFIT3, ZNF160, NR1D2, RBM3,
BOP1, CPE, GPM6B, DHCR7, CDKN1B, EIF5A, ABHD11, PTGER4, SYT11, CCN2, PAK1, TENT5A, HK2, SORBS1, MYL9, DOCK4, ATP8B1, MT1F, HTRA1, ZNF611, CCNA1, DPYSL3, CHEK1, SLC15A2, TMEM259,
ALPK1, ASCL1, ACLY, NME5, LAPTM4B, EEF1D, ACTA2, SGCB, IL1B, COMP, SEL1L3, NINJ1, MXRA7, LSP1, CPA3, CDK2AP2, CADM1, HEY1, AK4, FOXN3
